# PROKR1 knockdown 96h A549

Organism: Homo sapiens
Source: Enrichr library L1000 Kinase and GPCR Perturbations
Set type: genes differentially expressed after knockdown, knockout, mutation or overexpression of the named gene
Resource: https://clue.io/

Up-regulated or higher (300):
RARA, TTC4, MTIF2, CYBC1, CBX6, OTOF, KLHL12, KCNE1, ZKSCAN8, AHDC1, USP34, MAGI1, ANKS1B, CDK12, MACF1, EPCIP, SPIN2A, CROCCP3, C8orf44, ID2B, PDX1, DNAJC13, CSGALNACT2, DDX6, DSTYK,
ZFHX2, FLJ42627, GAB1, TNP1, MINDY3, UBC, CBX8, TNFRSF4, ZSCAN5A, SNRPB, EPB41, B3GALT2, STXBP3, CYP2C19, DCAF4, SMYD5, FASLG, KIF25-AS1, HJURP, DAZAP1, ENOSF1, DHX34, SLC25A14, CRYBG2, AURKC,
SI, BICDL1, ISL1, DNAH17, H6PD, NR4A1, HOXD9, ZNF276, XYLB, RYBP, DNAH7, FAM20B, LAIR2, TRIM15, ASTN2, FBXL8, ESRRB, IL12RB1, MRPS14, OVOL1, DPP3, UBXN6, SIKE1, TMEM238L, ABCC5,
INPP5E, ATP9A, DDR1-DT, KRTAP1-1, RBM22, AHCYL2, CDH4, RAD52, TMA16, FRK, PMVK, ARID3A, FLAD1, LINC00115, IFNAR2, PPP1R2C, TRPC2, HMG20B, BMP7, METTL5, PEX16, ZBTB40, PRICKLE3, PPIEL, H2AC15,
NR2C1, CHKA, SLC13A1, PKD2, XPNPEP3, FAM66D, NFYC, WDR74, ALDOAP2, RMDN1, RPL35A, FDXR, FASTKD4, MAPRE2, IREB2, ARHGAP15, ACOT11, RARB, DUX4L8, PHAF1, PCDH9, HAO2, TRIM23, ALMS1, H4C7,
ATP6V0B, PRM2, PRKCB, ZNF154, LUZP2, HSPE1, CXCR3, FADS2, TTLL5, MTMR8, CCIN, GAST, CDC27, GK2, PSMB5, FNDC11, AIM2, ZFC3H1, FXR1, ZNF556, GUCY1B2, PKNOX1, ATXN7L1, CPB1, TAS2R10,
ADO, CNOT4, MAP3K13, FABP2, MTDH, GH1, EVI5, CEBPG, SEMA4G, ST18, PLD2, ZNF224, MAP4, NDUFA5, FNDC8, TKFC, UMPS, MCPH1, DTNA, KCTD3, MSL2, NAA35, OGFOD2, ADAM3A, LINC00328,
TMEM204, CHPF, PKD2L2, KLHL29, DCHS2, RASSF8, MAPRE3, ABHD3, COQ6, PCDHGA8, CYTH4, ACKR2, EPB41L5, LYN, TUB, DCAF15, PPRC1, MLL4, CDCA4, TAOK3, BMP8B, LAS1L, QTGAL, FAM120C, KRTAP1-3,
GTF3C2, UBQLN4, TCEA1, HOXA5, ZNF839, CRHR2, ETV2, ARR3, GABRQ, AKAP5, DPY19L1P1, FRS2, IGLV6-57, ZNF395, STRN3, JHY, ATF7, MAPK4, RXFP3, ACP1, NEK4, ATF5, ALX4, CCT8L2, ZC3H7B,
NOLC1, PWP2, NENF, ZNF675, LDAH, LOC254896, ZBTB35, ZFAND1, NXF2, FKBP8, CYB5B, C3orf36, SIPA1L3, PLEKHO2, SIRT3, CST7, REN, NAT8B, ADRA1D, WDR25, VPS13A, ZNF329, CFAP46, ANGEL1, AFF3,
NTHL1, BTG4, MRPL58, ALDH3B2, PKIG, WIZ, PHOX2A, ALPK1, SEMA3D, HRH2, ASMTL-AS1, TFB1M, BANP, IL12RB2, CUX1, FAM193A, MUL1, ZBP1, PHF21A, ZNF35, CPLX2, RBBP4, IL15RA, PASK, RNASEH1,
PTTG3P, GTF2E2, GTF2B, PIN1P1, SMC5, MIR600HG, NDUFA10, TRIM31, AKR1D1, RASSF4, RAB40C, TRMO, TECTA, SLC16A7, APC, SLC11A1, C22orf31, HTR3A, MGC2752, HCG4, LOC100130331, GEMIN8, KANSL1L, CCND1, TRMU

Down-regulated or lower (300):
KIAA1549L, SRR, CSNK1G2, CLP1, SPAM1, KRT84, LDB1, BMP15, MBOAT7, MFF, RNF8, PICALM, HCN2, ANKRD40CL, IFIH1, GSDMD, MAP4K2, CAPN5, H2AC6, HCG4B, SSX2IP, PPP2R2D, NUP93, TAAR2, STRAP,
DELEC1, BSN, RPN1, HNF1A, SNRPD3, PHF8, RTCB, DCAF10, SEMA4F, HDHD5, DDX47, PRP4K, XRCC1, INPP5K, SLC6A4, PRC1, WDR59, SNAPC4, SPMAP2, CNKSR2, BAZ2A, DPH5, LGR5, PCYOX1L, LIMK1,
MED21, SIX5, SLC6A16, CYP4A22, CDC25A, UCP2, ALOX15, BTC, PARP6, GNAT3, SOX1, MMP19, GINS3, FGF16, RBP3, TAC3, GTF3C3, CCDC82, BRD1, SIRT4, MATN3, ABRAXAS2, ADRB2, SMPDL3A, EPB41L4A,
RPL14, RUNX2, BCAM, SOCS1, HAND2, LAMP1, MEF2D, NYX, RHBDL1, NCAPH, SNTB1, NAA60, PAX9, ERGIC3, HFE, MELTF, EEF1G, TMEM9B, RFPL1S, SUMO1, TOP3A, VDAC2, POLR2C, SUCLG1, COPA,
ENAH, GRK6, ARHGAP28, PTK7, YOD1, SLC34A1, TMC7, FAM204A, CYP7B1, PRIM1, SNHG14, GYPA, EGR3, KLK12, NCKAP1, RAB17, C1orf159, SPTA1, PPM1F, ROBO4, C6orf47, POLR2L, KIAA0408, JPT2, BUB1,
DNM1, KIF1C, PRDM10, UROD, TESPA1, MYCBP2, FEZF2, MRPL17, PLXNB2, ARMH3, GAD2, HSD17B14, HECA, FPR3, SAP130, SRPRA, UBE2E1, TCP10L3, KIF15, FBXW10B, SLC25A32, STAT2, PLSCR1, BCKDK, OR1A1,
ZBTB7B, RNASE3, BORCS6, MAGEC3, PPBPP2, APOL6, TSPYL5, TINF2, E2F2, UBE2A, AMIGO2, DHRS12, CALM3, SNAPC5, CYTH3, TUBB1, GP2, ADM, SLC6A6, SPRYD7, MEN1, RPS10, LFNG, PAGR1, SHB,
PSMB6, IQSEC3, DLL3, FAM89B, MX2, MOS, SH3GL3, SORT1, NRXN3, RBL1, COA4, COL19A1, RERE, FRMPD4, GPR25, TFCP2, SCN2B, R3HDM1, TIMM10B, RERGL, DBNDD1, DCAF1, SNTB2, LCOR, DDB2,
TIAL1, ULK4, METAP1, DCAF17, RPL27, CCNB1, MAP2K1, PHLPP2, ANKHD1, CTLA4, ABCD3, FRAT1, CCRL2, SPHK2, FUT4, PHKA1, EMID1, CYP19A1, KHDRBS1, ESYT1, PPP4C, HMGXB3, PSMD4, EXOC6B, RIPPLY3,
MAP1LC3C, OR5I1, NCALD, RPLP1, NEFL, TFPI2, PPP2CA, IL4, KRT32, CIITA, PCDHGA11, CERS2, MBIP, TKT, DPYS, ARHGAP45, CYB5R1, MEGF6, GGCX, ZDHHC7, SMG7-AS1, PHKG1, MAGEB4, PIWIL2, AAGAB,
CHRNA9, TAAR3P, SOD3, GAGE1, RFX7, CYB5R3, GNA14, DDX19A, MAGOHB, ST3GAL2, SCAMP1, TAS2R13, SAA3P, PRX, GNAS, HILPDA, ATP8A2, UGGT1, HTATSF1, SLITRK2, ARSB, MRPS35, ERMAP, UBE2E3, TDRD12,
GPR31, AKAP11, COPS8, MACROH2A1, ETV6, OR2J3, LMTK2, TAS2R3, ASIC4, DNALI1, C1orf216, HMGCR, DUX1, ITGB5, GABRA4, NEDD9, DPY19L2P2, TULP1, TEX15, RHBG, POLDIP3, KCNJ6, TUT1, VAPB, CHML
